BRD-K01083922
Homo sapiens, Harmonizome dataset LINCS L1000 CMAP Chemical Perturbation Consensus Signatures

Set type: small molecule perturbation
Association: gene-small molecule associations by differential expression of gene following small molecule perturbation
Measurement: gene expression by L1000 assay

Increased expression (249):
CRABP2 LAGE3 EMP3 CIDEA DHX8 DPM2 TCTN1 CIT CHRNA9 ANO10 FBLN5 MDK HOXA5 WIF1 KAZALD1 H2AC14 CST6 PXMP2 ANO2 SMPDL3B ZNF385D ISG20 FBXO2 PLA2G10 CDCA4
ARHGEF5 CHIA IRX5 IL5RA GABRG3 SSUH2 CBR3 COL9A3 FLAD1 TCTN3 H2AC13 TPD52L2 GAD1 H2BC14 CGA CXCL14 CCNJ NOD1 TMEM140 ANKRD40 PIGT RIPK1 HCCS PCOLCE DHRS3
ARPC5L GPM6B LIM2 EPHA7 MSX1 TPSAB1 NPPC HMCES ZKSCAN8 BMP2 CITED1 TMEM222 CXCR4 TAPBPL SPINK5 TMX2 UROS TPBG BAG1 NDUFB11 PITPNC1 LCN1 GUCY1B2 SCNN1B H2BC9
CYTL1 VEGFD CCNK MBD1 H1-5 MFAP2 ABHD5 MX2 RAB5IF FZD10 RASSF1 CLTB SNTA1 KITLG STX18 NHP2 SSR4 DLX2 GBA1LP NCK2 MPIG6B FZD8 DCLRE1A F2RL2 HCN4
PARD6B IL18R1 MCUR1 MOB3B HEXB MARCHF6 QPRT REPS2 ZBTB33 LYPLA2 ABCB11 SLC47A1 ARR3 SPAG6 KCNAB3 SAP30BP KCNQ2 SRPX CHEK2 RSPH14 PIGG PDK3 TPH1 EMID1 GATA1
GDAP1 DLX6 IFI35 APOE NIBAN1 H2BC3 PI15 IGFBP6 GP9 UGGT1 STRA6 HTT ATXN2L CYP1A1 STK39 GALR2 SLCO2A1 TMT1A NOP14 NIT2 VAMP5 HARS1 MYCT1 COLGALT2 ABL2
C22orf31 ECH1 RALY PPP2R2D CHAD DNAH9 STK16 CKS2 CHRNA1 MAST4 COBL EPHX3 CAPN6 TRPC6 CLEC3B ACTR1A OBSCN ADAMTS8 IVL PSPN TNIP2 TSPAN1 BMP5 B3GALT5 SRPX2
RUVBL1 S1PR2 MTHFR ADAMTS9 ANKHD1 OMP HERC6 NPTX1 BIN3 LRP2 G6PC3 SNX29 MAPK13 BTG2-DT SERPINA3 COL2A1 CEMIP2 WNT11 RHOBTB1 MRPS30 PIR ROBO1 HLA-DRB6 CETN2 SERTAD3
GOSR2 RPL13A MGP H1-4 IL33R LMX1B TXLNG MLN SLC7A10 BCAP31 RPL36AL RELB PDZD7 TEX28 KCNE1 CDK16 TAPBP CCR4 RBM22 GRIN2D NTN1 NUCB1 UBXN1 TRAF3IP2 NAA10
DKK4 RPL3L DECR2 COL13A1 PEX5 ASAH1 MC3R FGF18 PTOV1 KLK12 TPSD1 GFRA3 PSTPIP1 CA5B RPL13P5 VWA7 KRT9 TIMP2 MPV17 UBAC1 GAGE1 H2BC15 IL17RB LUZP4

Decreased expression (233):
CCND1 ATP11B LRRC8D TSPYL5 NUDT11 PRND GPSM2 CHTOP ZNF692 ZNF146 KCNN2 NPTN NLRP3 ZFPM2 DSG2 RAP1A LIMK2 ZBTB18 PID1 TOP2A CACNA1D PLCL1 AKT3 DOCK4 AKAP9
WASF3 FH SLC23A2 DGKI ZNF426 SNHG14 SUGP2 GMNN COL11A1 SYPL1 BICD1 PLSCR4 ELAVL4 MACROH2A1 IGLL1 HDHD5 GSTZ1 SREK1IP1 MCFD2 NUMB MYO5A EFCAB14 RTF1 SLC3A1 ADSS2
CSDC2 RPAP2 WT1 RPL39L GATA4 ENGASE USP33 CEP15 TNRC6B PRPF38B ACTL6A ZZZ3 SRP9 DMXL2 LONP2 ZKSCAN7 BCHE MTMR9 TNPO2 AK4 PUM2 ZNF302 MYO5C CHST1 RPP38
DEPTOR PGAP4 MYH11 ESF1 RPS7 MAPK1IP1L SMG1 ZNF277 EIF3M GLS2 CASD1 MYLK MAPK6 FGF7 RABGAP1 MTMR6 ZNF529 RAD21 PHKB PRKAR2A TCF4 PPP1CB FANCL PCNX4 POLH
LRRC40 TIA1 LRRC2 TREM1 SEC23A SCN3B MYH9 SNAPC1 USP8 KDM8 RRM2 PIGB SMARCE1 CPSF4 MRPL4 LILRA3 KRAS NDUFA5 FHOD3 KCND2 RBM41 RUBCNL LEPROT MED1 H2AZ2
LAT2 STXBP3 PLPPR2 MARCKS CYP4F3 DPYSL3 MORF4L1 PPP1R12A MCM3AP-AS1 KAT6A SCAF11 IMMT MEGF8 AP5M1 SMAD5 GSPT2 CFL1 CNTRL IBTK BBX AMIGO2 PEG3 UBXN2B ANKRD46 ZC2HC1A
ZNF430 SERINC5 C2orf68 MMUT MSL1 DEK HPS5 L2HGDH WWC2 UGT2B17 SEC62 WASF1 ZNF177 RSRC1 MORF4L2 MGAT2 NOTCH4 UBE3C DICER1 GABBR1 CRYGD ZNF136 CEP43 CUL5 RBFOX2
ATRN F11 NAP1L3 SMC3 FEM1B ATAT1 MYL12B KCNMB1 AKAP11 CNTN1 DPY19L2P2 GREM1 MEST ZNF493 ERBB4 GMEB1 OXSR1 GRB2 KRIT1 ST3GAL6 HIVEP1 SOX4 PILRB NR1D2 DGKB
IL15 ZNF148 OBI1 TYW2 CCDC90B KIDINS220 COLEC11 SMCHD1 GSTM4 CYP21A2 FAM131B USP25 PKM PIN1 MMACHC CDKN1B STMN2 GSTM1 PDS5B N4BP1 NR0B1 SCAMP1 LRP6 TCF20 MPZL1
LIN7C COX6C CHD9 SLCO1B3 ZNF85 C2CD2L ADAM17 BBIP1
